Gene list: CPC009 MCF7 6H-BRD-K14027855-10.0
Species: Homo sapiens
Database: Enrichr library LINCS L1000 Chem Pert
Set type: genes differentially expressed after treatment with a drug or compound
Resource: https://clue.io/

Up-regulated or higher (116):
- AASS (aminoadipate-semialdehyde synthase)
- ABCA4 (ATP binding cassette subfamily A member 4)
- ABCF2 (ATP binding cassette subfamily F member 2)
- ADCY2 (adenylate cyclase 2)
- ADH5 (alcohol dehydrogenase 5 (class III), chi polypeptide)
- AKT1 (AKT serine/threonine kinase 1)
- ALG12 (ALG12 alpha-1,6-mannosyltransferase)
- ANKRD12 (ankyrin repeat domain 12)
- AP3D1 (adaptor related protein complex 3 subunit delta 1)
- APOBEC3G (apolipoprotein B mRNA editing enzyme catalytic subunit 3G)
- APOC4 (apolipoprotein C4)
- ARHGAP11A (Rho GTPase activating protein 11A)
- ARHGAP19 (Rho GTPase activating protein 19)
- ARHGAP22 (Rho GTPase activating protein 22)
- ARHGEF3 (Rho guanine nucleotide exchange factor 3)
- ASRGL1 (asparaginase and isoaspartyl peptidase 1)
- ATG4A (autophagy related 4A cysteine peptidase)
- AURKA (aurora kinase A)
- BCKDHB (branched chain keto acid dehydrogenase E1 subunit beta)
- BHLHE40 (basic helix-loop-helix family member e40)
- BHMT (betaine--homocysteine S-methyltransferase)
- BIRC2 (baculoviral IAP repeat containing 2)
- BRCA2 (BRCA2 DNA repair associated)
- C19orf53 (chromosome 19 open reading frame 53)
- C5 (complement C5)
- CACNA1G (calcium voltage-gated channel subunit alpha1 G)
- CAPN10 (calpain 10)
- CCKAR (cholecystokinin A receptor)
- CCL25 (C-C motif chemokine ligand 25)
- CCZ1 (CCZ1 vacuolar protein trafficking and biogenesis associated)
- CD40 (CD40 molecule)
- CD81 (CD81 molecule)
- CDC14B (cell division cycle 14B)
- CDH15 (cadherin 15)
- CDHR1 (cadherin related family member 1)
- CDKN2A (cyclin dependent kinase inhibitor 2A)
- CDKN2D (cyclin dependent kinase inhibitor 2D)
- CELF2 (CUGBP Elav-like family member 2)
- CHMP1B (charged multivesicular body protein 1B)
- CLDN7 (claudin 7)
- CLN3 (CLN3 lysosomal/endosomal transmembrane protein, battenin)
- CNPY2 (canopy FGF signaling regulator 2)
- COIL (coilin)
- COL1A1 (collagen type I alpha 1 chain)
- CPNE6 (copine 6)
- CRBN (cereblon)
- CREB1 (cAMP responsive element binding protein 1)
- CRYGC (crystallin gamma C)
- DBH (dopamine beta-hydroxylase)
- DCLK1 (doublecortin like kinase 1)
- DDX28 (DEAD-box helicase 28)
- DDX31 (DEAD-box helicase 31)
- DICER1 (dicer 1, ribonuclease III)
- DLEC1 (DLEC1 cilia and flagella associated protein)
- DTL (denticleless E3 ubiquitin protein ligase adapter)
- EP300 (EP300 lysine acetyltransferase)
- EPHX2 (epoxide hydrolase 2)
- ERAL1 (Era like 12S mitochondrial rRNA chaperone 1)
- ERLIN1 (ER lipid raft associated 1)
- ESR1 (estrogen receptor 1)
- ETV2 (ETS variant transcription factor 2)
- FAIM (Fas apoptotic inhibitory molecule)
- FAM149B1 (family with sequence similarity 149 member B1)
- FBXL12 (F-box and leucine rich repeat protein 12)
- FOXG1 (forkhead box G1)
- GABRB3 (gamma-aminobutyric acid type A receptor subunit beta3)
- GAPDH (glyceraldehyde-3-phosphate dehydrogenase)
- GFAP (glial fibrillary acidic protein)
- GHR (growth hormone receptor)
- GLUL (glutamate-ammonia ligase)
- GTF2H3 (general transcription factor IIH subunit 3)
- HDGFL3 (HDGF like 3)
- HEMK1 (HemK methyltransferase 1, mitochondrial release factors N(5)-glutamine)
- HNF4G (hepatocyte nuclear factor 4 gamma)
- HOMER2 (homer scaffold protein 2)
- HSD17B11 (hydroxysteroid 17-beta dehydrogenase 11)
- HSP90B1 (heat shock protein 90 beta family member 1)
- HSPH1 (heat shock protein family H (Hsp110) member 1)
- IGF2R (insulin like growth factor 2 receptor)
- IGFALS (insulin like growth factor binding protein acid labile subunit)
- INF2 (inverted formin 2)
- ITFG2 (integrin alpha FG-GAP repeat containing 2)
- JPT2 (Jupiter microtubule associated homolog 2)
- KDM4B (lysine demethylase 4B)
- KIRREL1 (kirre like nephrin family adhesion molecule 1)
- KXD1 (KxDL motif containing 1)
- MBNL2 (muscleblind like splicing regulator 2)
- MISP (mitotic spindle positioning)
- NKAPD1 (NKAP domain containing 1)
- NOTCH1 (notch receptor 1)
- NTRK2 (neurotrophic receptor tyrosine kinase 2)
- OLFML2B (olfactomedin like 2B)
- PKP3 (plakophilin 3)
- PLCE1 (phospholipase C epsilon 1)
- PMM2 (phosphomannomutase 2)
- PNLIPRP1 (pancreatic lipase related protein 1)
- PODNL1 (podocan like 1)
- PPARG (peroxisome proliferator activated receptor gamma)
- PPIA (peptidylprolyl isomerase A)
- PSMB8 (proteasome 20S subunit beta 8)
- PTK2B (protein tyrosine kinase 2 beta)
- RENBP (renin binding protein)
- RHOV (ras homolog family member V)
- RRP1B (ribosomal RNA processing 1B)
- SH3BP5 (SH3 domain binding protein 5)
- SIRT3 (sirtuin 3)
- SLC25A13 (solute carrier family 25 member 13)
- SNHG20 (small nucleolar RNA host gene 20)
- SPACA9 (sperm acrosome associated 9)
- STIMATE (STIM activating enhancer)
- SYNGR3 (synaptogyrin 3)
- TANK (TRAF family member associated NFKB activator)
- TBC1D1 (TBC1 domain family member 1)
- TCP11L1 (t-complex 11 like 1)
- TLCD3A (TLC domain containing 3A)
- ZC3H7B (zinc finger CCCH-type containing 7B)

Down-regulated or lower (34):
ATP2A3, ATP6V1D, ATP9A, BABAM2, CCDC33, CCDC40, CCHCR1, CD3G, CDC42, CNDP2, DAXX, DCP1A, DCPS, DPP6, EGFR, ELAVL1, FBRS, GDPD5, GPD2, HS3ST1, IGHM, INPP1, IPO13, LPGAT1, LRRC15,
NALF2, PGRMC1, SEC61A2, SESN1, SNTB2, TCF12, ZSCAN12, ZYX, ZZEF1
